# K562 PREDNISONE 10UM 24H

Organism: Homo sapiens
Source: Enrichr library Sciplex Drug Perturbation Signatures 2025
Set type: genes differentially expressed after treatment with a drug or compound
Resource: https://jaspar.elixir.no/

Up-regulated or higher (498):
PI4KA, FDFT1, TTC17, KAZN, UBE2H, TMEM165, STK40, TMEM117, SENP6, CAB39, CPED1, TMEM135, IP6K1, CEP152, APOE, MED27, SBNO1, KIAA0513, COMMD1, MAPK1, TMEM248, CD164, KLHL8, ZNF207, RAVER2,
HPCAL1, SORT1, MACROD2, CCDC91, KLHL24, ZNF407, SORBS1, ABI2, UBE2E1, R3HCC1L, RPL23A, MARCHF3, IFNAR2, PIK3CB, AP3B1, RBFOX2, AARS1, SLC6A6, USP20, TLN1, IL6ST, UBAC1, RNF24, OGA, ARID4B,
ABCC4, EEF2, SRRM2, ARHGAP18, RPL34, UBE2Z, KIF13A, DNAJB6, TRPV2, MRTFA, TIMP1, LCORL, OLA1, RAB3GAP1, IGF2R, TRIT1, RAPGEF2, PDCD6IP, PAFAH2, PPP2R5C, GALNT12, KCNJ14, GLG1, LMO2, LYPLA1,
UBE2D3, VIM, SREBF1, PARP1, DHTKD1, DCTN4, ATP2B4, CLTC, FBXL13, RRBP1, ARHGAP12, ILRUN, MORC3, CYTH3, ERCC3, COASY, RPL15, SPNS1, ACER3, IL12RB2, STMN1, TRPS1, TUT4, IGF2BP1, PTGES3,
ZNF75A, RNPEP, TBL1X, SPECC1, STK24, TP53BP1, FKBP5, DHX32, MED15, PTAR1, LSR, RHAG, ESYT2, ANO6, AP2A2, PGK1, CA12, RUSF1, BTAF1, QTMAN, ZNRF1, ZNF623, NFAT5, NAP1L1, ATXN2L,
TMED10, TXNRD1, PUM1, ZZZ3, JAK1, PRRC2C, ARHGEF12, MYO19, IARS1, PITPNM2, EIF3H, DNAAF9, UBB, CYRIB, ATP5MJ, NADK, SNRPB, RNF216, ATP8B2, SMURF2, NRIP1, RPL18, PEAK1, PIGL, MACF1,
MYO1E, PRRC2B, TFCP2, DCAF7, RPL27, FAF1, NCAPG2, ZNF644, YARS1, RPL5, TFPI, HMGCR, TLK2, SKI, ZNF33B, ITGB1, ALDH1A2, ATG7, ARL5A, COG5, ABL1, ST7L, COMMD10, DST, SHQ1,
CTPS2, ARID3A, RBM33, IMMP2L, LIMS1, ST3GAL3, YY1, RAB1A, PAICS, NUP153, TET1, CHFR, ACAD10, SPIDR, STAT2, INTS7, WDR33, MAP2K1, HMGCS1, HIPK2, CLIP2, TPR, FOSL1, CENPK, KHDC4,
PRKRIP1, UBN2, IKBIP, LRRC7, PHF14, TPGS2, INSIG1, TGOLN2, ATM, TAGLN2, AGAP1, RNF19A, UGGT2, LOC112694756, DENND4A, LPIN1, NIPBL, CCNY, MFGE8, IQGAP2, CDR2, ZMIZ1, NUP214, ACTG1, NCOR2,
DARS1, SESN1, COPB1, NFATC3, THOC1, USP9X, ZMYND8, SH2B3, PRKAR2A, ERCC6L2, TPP2, ANKRD17, HSP90AB1, ATG13, GNAS, LDLR, HIRA, KIF2C, TRANK1, GNB1, USP36, FOXP1, HUWE1, ZNF195, MAN2A1,
EXOC4, ARHGAP6, CUL4A, ABCB10, TMOD1, LTBP1, YTHDF2, KANK2, ACTN4, HDGF, TMEM267, SAE1, UBR5, AHI1, BRD10, NUCB1, CLYBL, ACD, SSBP1, PIBF1, RAP1B, EIF4G3, BAZ1B, ZSCAN12, TMX1,
SMARCA4, MRPL1, SLC6A4, TRIM56, EZH2, LRBA, HNRNPR, RPL32, POTEF, GMPR, CAPZA1, RIPK1, RBBP6, SATB2, MTHFD1, TCF3, FANCI, GABPB1, CFH, TET3, ATP1B3, ANK3, TPX2, TMEM41B, PSMA1,
RAB27B, CIZ1, RCSD1, GLYR1, LEF1, ACSS2, HOOK3, TMEM245, SOD2, SAMD8, BRWD1, UBXN4, HERC4, PLAGL1, N4BP2L2, COPG1, CTTN, CLIC4, ATL2, MUSK, AGO3, KPNA6, CDKAL1, FUT8, AFMID,
LAPTM4B, COX6A1, ANTXR2, ZXDC, P4HA1, CDCP1, XRCC6, RERE, PCSK6, COX6B1, MYO9B, ZC3H7B, NLRP1, SAP30BP, MAML2, DYRK1A, ATF7IP2, FBXO34, BABAM2, TAOK3, LDHA, CNTNAP2, HBG1, KLHL20, PRKCB,
CRK, MKLN1, XRN1, RAPGEF1, ZNF282, PPME1, RRAD, OFD1, TOX4, MSL2, CEP170, MINK1, CSNK1A1, LUC7L, CNOT4, LNPK, PPP1R9B, KLHL12, AP1S2, GAB2, MARK3, ZGRF1, TBC1D5, LDHD, ZNF638,
DMD, RHOBTB3, CTSH, PIAS1, PEX14, FAM178B, TM9SF3, PLD3, TOP2B, XKR3, SLC25A36, IRF2BP2, SET, CENPF, KEL, HMGA1, TLK1, YIPF5, PAFAH1B2, STYXL1, ECE1, CAPZA2, BIRC5, MAFG, TNIK,
RPS6KA3, PDIA6, CCDC88A, GBE1, PTMS, GAPDH, XPO6, GRB2, PDE4D, YES1, RAB10, PIK3C2A, EPC1, EIF3B, HBA1, CRTAP, PPM1A, UCK2, NUFIP2, ARMC8, EZR, NUDT3, CSE1L, ECI1, TRAK1,
FBXO9, MAP4K4, LRRC8B, MIMS2, P2RX1, MAPRE3, MAVS, FOXK1, SPC25, SELENOI, SPRED2, SHLD1, HAUS2, ARID1A, ROBO2, UQCRH, UBXN7, WWOX, LRPPRC, PPP1CC, ADGRE5, EHMT1, FNDC3A, UBC, MIB1,
DDX39B, MACROH2A1, FUS, LDAH, ST3GAL2, ARHGEF2, AKAP9, ADAMTS3, SEPTIN6, DHDDS, CMC4, FRMD8, ZNF367, CEP85L, ZC3HAV1, RUSC2, ELF4, GPATCH8, FAM193A, DEK, NUCKS1, MICU1, AIFM1, MTDH, SRP54,
CSTF3, SRPK2, DNAAF2, RUNX1, BDP1, NRF1, DUT, POM121, ZNF780B, SMIM44, CENPI, HNRNPLL, PSME3IP1, PRKDC, H4C3, ANKRD28, MTBP, PARD3, CPNE1, DENND5A, ITCH, CMIP, CHD9

Down-regulated or lower (499):
AAK1, ABL2, ACACA, ACBD6, ACLY, ACSL3, ADCY7, ADD2, ADD3, ADGRV1, AGL, AGPAT4, AGPAT5, AGPS, AHCYL2, AHNAK, AIG1, AKAP8, ALDH1A1, AMBRA1, AMFR, ANAPC11, ANK1, ANKIB1, ANKRD11,
ANO10, ANP32A, ANXA2, ANXA4, AOPEP, AP1G1, AP2A1, AP2B1, AP3D1, APLP2, ARF1, ARFIP1, ARIH1, ARIH2, ARRB1, ASPH, ASXL2, ATAD2B, ATP13A3, ATP2A2, ATP2A3, ATP6V0A2, ATXN2, BAZ2B, BCAS3,
BCR, BHLHE40, BIRC6, BLVRB, BMAL2, BMP2K, BPTF, BRAF, BRD4, BSG, BTBD7, BTRC, BZW2, CALN1, CANX, CBFA2T3, CBL, CCDC88C, CCNI, CDC27, CDCA2, CDK13, CDK6, CDK8, CENPC,
CENPP, CENPX, CEP85, CERT1, CHCHD2, CHKA, CHST11, CKAP5, CLASP2, CLINT1, CLIP1, CLSPN, CMTM4, CMTR1, CNKSR3, CNOT10, COA1, COPA, CPEB4, CPT1A, CREB1, CRKL, CRLF3, CSMD1, CSPP1,
CTSB, CTSD, CUL5, CUX1, CWC22, CYB561, DBF4B, DCAF10, DDI2, DDX50, DDX52, DDX56, DEAF1, DHFR, DIAPH1, DIAPH3, DIS3L2, DMXL1, DNAJC11, DNAJC5, DNAJC6, DNAJC7, DNPEP, DOCK8, DSCAM,
E2F3, EFTUD2, EGFL7, EIF2B3, ELF2, EMC3, ENO1, ENOX2, ENPP3, EPB41, ERBIN, ERI3, ESD, ETF1, EXOC2, FAM135A, FAM168A, FAM168B, FAM20B, FANCA, FAXDC2, FBXL18, FBXO11, FBXO38, FGF13,
FNDC3B, FOCAD, FOXJ3, FOXK2, FOXN2, FPGS, FUCA2, G3BP1, GABRG3, GALNT2, GALNT5, GART, GCLC, GCN1, GDNF, GFM2, GINM1, GLCCI1, GMDS, GNPAT, GOLPH3, GPBP1L1, GPHN, GSE1, GSK3B,
GTF2E2, GTF2IRD1, H2AC6, H2BC8, HBE1, HDAC4, HDLBP, HECTD1, HIC2, HIPK3, HNRNPA3, HNRNPD, HNRNPU, HS2ST1, HSP90B1, IARS2, IBTK, ICA1, ILF3, INO80, INTS6, INVS, JAK2, JARID2, KANSL1,
KCTD11, KCTD20, KDELR1, KDM2A, KHDRBS1, KIAA0319L, KLHL22, KMT2A, KMT2C, KMT2E, KPNB1, KRIT1, LAMP2, LARP1, LARP4B, LEPROT, LMBR1, LRP12, LRP6, LRSAM1, LUZP1, LYN, LYRM4, MAN1A1, MAP4,
MAPRE2, MARCHF6, MBD4, MBD5, MBNL1, MBOAT7, MCCC1, MCU, MED12, MEIOB, METTL15, METTL16, METTL2A, MFSD8, MGA, MLLT10, MMAB, MMS19, MOB1B, MRPL16, MRPS21, MRTFB, MSI2, MTOR, MYADM,
MYB, MYCBP2, MYO16, MYO1D, NAE1, NCKAP1, NCOA1, NCOA3, NCOA4, NDUFAB1, NEDD4L, NEU3, NISCH, NKTR, NMT1, NPLOC4, NR1H2, NR6A1, NRAS, NRDC, NSD3, NT5C3A, NUP160, NUP210, NUP54,
NUSAP1, NVL, OCIAD1, OGT, OPA3, OSBPL9, OSTM1, OXCT1, PACS1, PARD6B, PARVB, PCDH9, PCSK7, PDSS2, PDXDC1, PELI1, PHF12, PHLPP1, PITPNA, PKN2, PLCB1, POLA1, POLE2, POLR1B, POM121C,
POT1, PPA2, PPIP5K2, PPM1D, PPM1E, PPM1F, PPP1R12B, PPP1R2, PPP2R2A, PPP3CB, PRDX1, PRIM2, PRKCA, PRKCSH, PRMT7, PRMT9, PROC, PRR14L, PRR16, PSME4, PTGER3, PTH2R, QRICH1, RAB11FIP1, RAB6A,
RAB7A, RABGAP1L, RACK1, RALA, RALGDS, RALY, RANBP9, RANGAP1, RBM14-RBM4, RBM26, RBM6, RELN, REPS1, REST, REV3L, RHBDD1, RHOT1, RNASE3, RNF157, RNPS1, RPL12, RPL13A, RPLP0, RPLP1, RPS15,
RPS16, RPS17, RPS18, RPS3, RRP12, RSRC1, RTN3, RTN4, RYR1, SAFB, SAMD4A, SBF2, SCAF8, SCARB1, SENP5, SERINC5, SETD5, SGO1, SIL1, SIPA1L3, SKP1, SLC10A7, SLC11A2, SLC22A23, SLC25A21,
SLC2A1, SLC2A3, SLC31A1, SLC33A1, SLC35D4, SLC39A11, SLC3A2, SLF2, SMARCC1, SMCHD1, SMIM14, SMYD3, SNAP29, SND1, SNRNP40, SNX14, SOS1, SPAG9, SPG11, SPIRE1, SPTA1, SQLE, SRPK1, SRSF10, SSBP2,
SSBP3, ST6GAL1, STARD3, STAU1, STAU2, STEAP1B, STIL, STK4, STRN3, SUPT3H, SUSD6, TACC3, TAF15, TAF3, TANC2, TAOK1, TBC1D20, TBL1XR1, TCF12, TENT4A, TFF1, THADA, THSD4, TJP1, TMCC1,
TMEM120B, TMEM131L, TMEM161B, TMEM167A, TMEM43, TMOD3, TNKS, TNPO1, TNPO2, TNPO3, TOP1, TOP2A, TOR1AIP2, TPD52L1, TRAM2, TRAPPC10, TRAPPC9, TRIM37, TSEN2, TTC7B, TTI1, TUBB, TUBB4B, TUBB6, TUT7,
UBA2, UBAP2, UBE2D2, UBE2G1, UBE3C, UBE4B, UBR1, UFD1, UIMC1, URM1, USP14, USP15, USP24, VCL, VGLL4, VPS13B, VPS29, VPS51, VPS8, VRK1, VTI1A, WDFY2, WDR20, WDR4, WDR44,
WDR59, WDR70, WNK1, WTAP, WWC2, XPNPEP3, XPR1, YTHDC2, ZCCHC7, ZCCHC8, ZDHHC3, ZFAND3, ZFC3H1, ZFPM2, ZMPSTE24, ZNF121, ZNF124, ZNF146, ZNF280B, ZNF292, ZNF562, ZNF611, ZNF654, ZNFX1
